Organism: Homo sapiens
Source: Enrichr library LINCS L1000 Chem Pert Consensus Sigs
Set type: genes differentially expressed after treatment with a drug or compound
Resource: https://maayanlab.cloud/sigcom-lincs/#/Download

Up-regulated or higher (243):
ATP2B4, CDH3, TRIM36, LIMCH1, HPF1, GUCY1B1, EGR2, U2AF1, LMO3, GPX3, ZBTB38, FBP1, SGMS1, DNTT, CXADR, TOX3, ASH2L, CHRDL1, SLC25A6, FEN1, DACH1, GRAMD2B, FUS, RNH1, SPRY1,
AK4, ENSA, EIF4G2, CCN5, PUDP, RRM1, HSPA8, FBXW12, BPHL, ASRGL1, ST3GAL5, TUBB, ZFAND5, ZNF274, SRPRA, TACC1, WSB1, FCGR2C, SLC35A5, MOXD1, MTMR11, PLA2G2A, DMD, HELLS, PBRM1,
CLEC7A, SON, CILP, KIF1A, PDZD2, PODXL, BARD1, SFRP4, TF, MFAP5, RAB27A, ZNF721, CYP4B1, SLIT2, ENO2, ADIPOQ, TMEM165, TNFSF13, SC5D, RBPMS, DIO2, CITED1, KDM6A, DHFR, CASP10,
PTGIS, PLAT, PTN, GNAS, PGK1, RELN, BHLHE41, S100A8, DPYSL3, ST6GALNAC5, CSPG5, SFPQ, DCN, TCEAL2, THBS2, PEG3, TSPAN12, TMSB15A, SCGB2A1, DPP4, TUBB2A, LRP4, KIF5C, PSCA, ANXA5,
GTPBP8, APLP2, HNRNPK, CRK, CES1, TRAPPC3, RIPK4, RAD21, AHNAK2, GPX1, MSN, ADM, TSC22D2, HNMT, OXR1, EIF1AX, BEX4, DUOX2, MEF2C, RUFY3, PLPP3, TMEM14B, TMBIM4, SEMA4D, PDLIM3,
TAGLN2, LYN, VCL, IFRD2, NDFIP1, TUBB4B, FGL2, FADS1, NRN1, ZNF93, TKT, CYBB, PDGFRL, FGR, ZBTB20, ZWINT, LOX, CDH2, ITGB2, GSDME, MCM2, OXTR, KDELR3, SPINK2, IGF1,
ATF3, SMC1A, THBS1, HLA-DQA1, MPPED2, SRSF1, PCP4, BICD1, DTX4, MS4A6A, MYO6, AP1S2, YWHAB, STX3, PCYOX1, KHDRBS3, CCND2, SPON1, ABHD11, CDC14B, RBM3, TUBB2B, CTSS, BNIP3, ELOVL5,
AKIRIN1, CTSH, HLA-F, RAB3B, SORBS1, HNRNPH1, PEA15, CFI, GANAB, SSBP2, GALNT6, CLDN4, PRR11, TMOD1, CPVL, DAPK1, VCAN, GSTT1, CD200, NCAM1, OSBPL10, SLC5A6, ACTR3, HAUS2, SLC43A3,
SCD, COPA, PLIN1, NDN, SRSF7, CD300A, KRT7, MBP, NR1D2, NME1, EMX2, PELI1, OPHN1, CDS1, SPIN1, IL10RB, ZNF160, CIDEC, SORBS2, P4HA1, ANO10, RAB11FIP2, DPYD, LIPG, ATP1A2,
MDK, ACAD8, ID4, TUBB3, ITGB1BP1, RAB14, ACP6, ATP8B1, PBX3, MYH10, ENC1, REEP1, TMEM47, STS, NOX4, RASSF4, PCNA, MAGT1

Down-regulated or lower (248):
CLU TMEM176B TIMM9 HAL TSPAN4 PLVAP MYB BGN MT1M CXCL14 DDAH1 GLUD1 MT2A TOB1 DYNLRB1 CXCL2 POPDC3 ACKR1 SLC39A8 ELANE SRPX SMAD3 MYBL1 TGIF1 DEFA4
TP63 S100P CXCL5 ITPRID2 HOXC6 PDE8A MT1H FKBP4 SRGN HMOX1 CST7 PELI2 IKZF1 STAP1 GALC OLFML2B CLC SIRT3 SDC4 SERPINE2 GPR171 PDGFC TENT5A IGFBP5 PRAME
MFAP2 LRCH4 CA2 KRT19 BANK1 RPS4Y1 ADIRF HMGCS2 POSTN CXCL1 CNOT4 EFHD1 ADAMDEC1 CPT1A MAGEB2 INPP4B NTS CHGB RASA1 MAMLD1 EIF1AY TSPAN7 EEF1A2 DKK1 CD79A
KLRK1 CD8A PEX5 MT1HL1 ALAS2 PYCARD CA12 MTCL1 AADAC PTCH1 MS4A3 LRRFIP1 GLRX5 ENPP2 GNG11 FGB CST1 NEO1 RHCG SLC39A14 SH3BP4 POLG2 ITK SLC38A1 HTRA1
PAX5 PCOLCE ZBTB16 E2F2 RUNX3 PRR4 ACAT1 CAV1 JAG1 CHPT1 HSPA4L NR0B1 FXYD3 EAPP ZNF281 KBTBD11 RAB40B MAGEA12 AGTR1 VWF SYT1 DNAJC6 FGFR2 MAGEA3 CFD
GZMB TGFA COL6A2 SLC27A2 EREG FOXD1 LEF1 CDC20 CD9 IGFBP4 PHLDA1 NOTCH3 CCL19 MT1G BIRC3 PPP1R16B COQ8A ST13 MT1X COL2A1 MT1E HBB XK HBD PCSK6
CCR7 RPS26 CCL21 NTRK2 SLC4A1 SPIB SLC16A1 DAXX IL6 C1QB KRT14 SLC30A1 TPSAB1 ACOT7 AQP3 VTN GRIA2 TM4SF4 CD72 CD96 PTGDS RPP38 SPARCL1 VSNL1 CXCL13
STAT4 MAGEA4 CRISP3 IFI27 CD44 IGF2BP3 ID1 ARNT2 PPP3CA MAGEA1 VAMP1 SCUBE2 XCL1 HSPA2 MXRA7 SLC26A3 PRKACB RND3 PRTN3 DDX3Y NFATC3 RNF128 NT5E TSC22D1 GNG12
ERCC1 LGALS4 HOXB6 CD55 STAR CCL5 CPA3 IRS1 APOD NME3 IRS2 MAOB VCAM1 DNAJC12 AHSP SLC7A5 TPSB2 P2RX5 MICAL2 THBD MMP9 CEACAM8 NKG7 MAGEA6 CXCL12
CSF2RB MID1IP1 CXCL3 IL7R PTHLH PDK4 NR3C1 COL15A1 GC BATF ARG1 ID3 KDM5D GNAI1 RELB DLK1 MT1F KLHL21 ISG15 ASMTL TFF3 STK32B SNAP25

Set: Isosilychristin
